Organism: Homo sapiens
Source: Harmonizome dataset NIBR DRUG-seq U2OS MoA Box Gene Expression Profiles
Set type: drug perturbation
Association: gene-drug perturbation associations by differential expression of gene following drug perturbation
Measurement: gene expression by RNA-seq

Increased expression (26):
TIMM8B, APRT, RPL11, MRPL13, SERP1, SH3BGRL3, RPS2, ATF4, PPP1R14B, XAGE1A, CISD1, RPL37, YBX3, MT2A, RPL23, CCDC9B, NME1, VIM, VRK1, EEF1D, VAPA, RPL29, NONO, HEBP2, IRAK1,
RPL4

Decreased expression (20):
COX8A, RAD9A, MFAP2, KRT75, MAGED1, KRT17, UBE2C, SERPINH1, PRPF8, GALE, FOXP1, C19orf81, PGRMC2, SCD, NDUFB10, EIF5AL1, GSN, SNRPA, FDFT1, RPS15

Gene set: BA-39-LQ60_0.01uM
Dose=0.01uM, 3,3'-(Phenylmethylene)bis(4-hydroxy-2H-1-benzopyran-2-one) (Novartis, 54680452)
Link: https://pubchem.ncbi.nlm.nih.gov/compound/54680452
